Organism: Homo sapiens
Source: Harmonizome dataset Tahoe Therapeutics Tahoe 100M Perturbation Atlas
Set type: drug perturbation
Association: gene-drug perturbation associations by differential expression of gene following drug perturbation
Measurement: gene expression by RNA-seq

Increased expression (100):
FTL, MT2A, HSP90AA1, RPS6, HSP90AB1, PTMA, SRRM2, KTN1, RPS3, HLA-B, INTS6, VIM, SET, TLE4, BRD2, ABTB2, RPL35A, SQSTM1, RPS8, CLSPN, ZFP36L1, ARIH1, ZSWIM6, CALM1, WSB1,
DNAJA1, SP100, ADM, GOLGA4, APLP2, RPL5, EIF1, ANGPTL4, RPL37A, TMSB10, OPTN, ZC3HAV1, EIF2S2, RPS12, PRRC2C, RPL31, SYNE2, SRSF11, HSPD1, PFKFB3, RPL11, HUWE1, YWHAB, FUS, TPR,
LOC102724023, NASP, DIPK2A, PARP14, ITGA2, SKP1, TIMP2, BASP1, FMNL2, JMJD1C, ENO2, RPL12, TPM4, MARCKS, OSBPL8, SMC4, PPFIA1, RPL37, PPP1R15A, RPL13A, ZNF841, KPNB1, RPL9, ANKRD12, NQO1,
JUN, VPS35, ENO1, RAB7A, STC2, HNRNPH1, DDIT4, RPL26, NAP1L1, KIF5B, RSRC2, HSP90B1, HMGB1, RPLP2, IFITM3, ZNF432, KLF12, L1CAM, EIF5B, PFKFB4, EIF2AK2, SMC3, PABPN1, PCLO, PIK3R3

Decreased expression (100):
TRIO, NALF1, FN1, GLIS3, PLCB4, ABI3BP, SLC12A8, IGFBP3, EXT1, GAPDH, F3, SERPINE1, PLOD2, TXNRD1, CCBE1, SAMD12, PHLDB2, DLG1, PTK2, SMURF2, PALM2AKAP2, PHACTR1, ATP13A3, RBMS3, VEGFC,
AHNAK, SEMA5A, TGFB2, DDAH1, TMEM178B, NAMPT, ADARB1, ZEB2, OSMR, CXCL8, FLNB, FNDC3B, ERBIN, PPME1, PTPRJ, TENM3, SBF2, STARD13, PTPN14, POSTN, ASAP1, NEK7, TEAD1, ARFGEF2, TMSB4X,
FSTL1, LARP4B, PTPRM, IMMP2L, AKT3, ADAMTS6, TPD52, SIPA1L3, RAI14, EGFR, EXOC4, HIF1A, TUBB, AFAP1, LPP, COL5A1, DIAPH3, EIF4G3, DPYD, LATS2, CDK6, AOPEP, SMAD3, CYTH3, RAPH1,
CCND1, LIMCH1, SULF1, BMPER, MYLK, LAMC1, IL1RAP, P4HB, UBE2V1, SMYD3, RAD23B, TNS3, ACTN4, GRAMD2B, SRGAP1, PARD3B, ASPM, TUBA1B, ANKRD28, TANC2, OLA1, IQCJ-SCHIP1, ZNF804A, COPB1, PDE10A

Set: SBI-0640756_J82
SBI-0640756 perturbation in J82 cell line (Tahoe Therapeutics)
